Set: CPC014 NPC 24H-s1017-10.0
Species: Homo sapiens
Database: Enrichr library LINCS L1000 Chem Pert
Set type: genes differentially expressed after treatment with a drug or compound
Resource: https://clue.io/

Up-regulated or higher (76):
- ABCC5 (ATP binding cassette subfamily C member 5)
- ADRA1A (adrenoceptor alpha 1A)
- AKAP13 (A-kinase anchoring protein 13)
- ARSD (arylsulfatase D)
- BAHCC1 (BAH domain and coiled-coil containing 1)
- BRD3OS (BRD3 opposite strand)
- CAPG (capping actin protein, gelsolin like)
- CAPZA2 (capping actin protein of muscle Z-line subunit alpha 2)
- CCND2 (cyclin D2)
- CDC42EP3 (CDC42 effector protein 3)
- CDC42EP4 (CDC42 effector protein 4)
- CEP104 (centrosomal protein 104)
- CEP76 (centrosomal protein 76)
- CLCNKB (chloride voltage-gated channel Kb)
- CLEC16A (C-type lectin domain containing 16A)
- CNOT1 (CCR4-NOT transcription complex subunit 1)
- CNPPD1 (cyclin Pas1/PHO80 domain containing 1)
- COL4A3 (collagen type IV alpha 3 chain)
- COMMD8 (COMM domain containing 8)
- CTRB2 (chymotrypsinogen B2)
- CTSL (cathepsin L)
- CYP2R1 (cytochrome P450 family 2 subfamily R member 1)
- DDX27 (DEAD-box helicase 27)
- DNAJB2 (DnaJ heat shock protein family (Hsp40) member B2)
- DOCK9 (dedicator of cytokinesis 9)
- DYNC1LI2 (dynein cytoplasmic 1 light intermediate chain 2)
- ENDOU (endonuclease, poly(U) specific)
- FBLN2 (fibulin 2)
- GNL3L (G protein nucleolar 3 like)
- GSAP (gamma-secretase activating protein)
- HRH1 (histamine receptor H1)
- HTR5A (5-hydroxytryptamine receptor 5A)
- HUS1 (HUS1 checkpoint clamp component)
- IGSF3 (immunoglobulin superfamily member 3)
- IL16 (interleukin 16)
- IL17RB (interleukin 17 receptor B)
- IL6ST (interleukin 6 cytokine family signal transducer)
- ITGBL1 (integrin subunit beta like 1)
- ITPKA (inositol-trisphosphate 3-kinase A)
- IVD (isovaleryl-CoA dehydrogenase)
- KCNA3 (potassium voltage-gated channel subfamily A member 3)
- KRT19P2 (keratin 19 pseudogene 2)
- LRFN4 (leucine rich repeat and fibronectin type III domain containing 4)
- MAP2K2 (mitogen-activated protein kinase kinase 2)
- MBNL1 (muscleblind like splicing regulator 1)
- MDN1 (midasin AAA ATPase 1)
- MEIS3P1 (Meis homeobox 3 pseudogene 1)
- MT1G (metallothionein 1G)
- MTMR7 (myotubularin related protein 7)
- MVB12B (multivesicular body subunit 12B)
- NBR1 (NBR1 autophagy cargo receptor)
- NCR3 (natural cytotoxicity triggering receptor 3)
- NOP14-AS1 (NOP14 antisense RNA 1)
- NPEPL1 (aminopeptidase like 1)
- NRXN2 (neurexin 2)
- NUDT9 (nudix hydrolase 9)
- NUMA1 (nuclear mitotic apparatus protein 1)
- OCEL1 (occludin/ELL domain containing 1)
- OR1D2 (olfactory receptor family 1 subfamily D member 2)
- PIP (prolactin induced protein)
- PIP4K2A (phosphatidylinositol-5-phosphate 4-kinase type 2 alpha)
- PKP3 (plakophilin 3)
- PLXNB2 (plexin B2)
- PPP1R14B (protein phosphatase 1 regulatory inhibitor subunit 14B)
- PPP2R5D (protein phosphatase 2 regulatory subunit B'delta)
- PRDM2 (PR/SET domain 2)
- PRX (periaxin)
- RAD50 (RAD50 double strand break repair protein)
- RBKS (ribokinase)
- RER1 (retention in endoplasmic reticulum sorting receptor 1)
- RPA1 (replication protein A1)
- SNAP25 (synaptosome associated protein 25)
- TBC1D1 (TBC1 domain family member 1)
- TCP11L1 (t-complex 11 like 1)
- TFCP2 (transcription factor CP2)
- ULK2 (unc-51 like autophagy activating kinase 2)

Down-regulated or lower (74):
- FAM149B1 (family with sequence similarity 149 member B1)
- EPM2AIP1 (EPM2A interacting protein 1)
- CYP1A1 (cytochrome P450 family 1 subfamily A member 1)
- ABCB6 (ATP binding cassette subfamily B member 6 (LAN blood group))
- PUF60 (poly(U) binding splicing factor 60)
- EGR1 (early growth response 1)
- CEP83 (centrosomal protein 83)
- CCDC40 (coiled-coil domain 40 molecular ruler complex subunit)
- HFE (homeostatic iron regulator)
- CHRNA4 (cholinergic receptor nicotinic alpha 4 subunit)
- COL10A1 (collagen type X alpha 1 chain)
- CA4 (carbonic anhydrase 4)
- BHLHE40 (basic helix-loop-helix family member e40)
- CDKN2D (cyclin dependent kinase inhibitor 2D)
- EED (embryonic ectoderm development)
- DNAL4 (dynein axonemal light chain 4)
- CADM4 (cell adhesion molecule 4)
- CAMKK2 (calcium/calmodulin dependent protein kinase kinase 2)
- CDK2 (cyclin dependent kinase 2)
- HTR3B (5-hydroxytryptamine receptor 3B)
- IGFBP1 (insulin like growth factor binding protein 1)
- ATRN (attractin)
- CA12 (carbonic anhydrase 12)
- AKT1 (AKT serine/threonine kinase 1)
- DYRK1B (dual specificity tyrosine phosphorylation regulated kinase 1B)
- ZNF79 (zinc finger protein 79)
- CAPN10 (calpain 10)
- ASAP3 (ArfGAP with SH3 domain, ankyrin repeat and PH domain 3)
- HDAC6 (histone deacetylase 6)
- ESYT1 (extended synaptotagmin 1)
- RADX (RPA1 related single stranded DNA binding protein, X-linked)
- IKBKE (inhibitor of nuclear factor kappa B kinase subunit epsilon)
- ANGEL2 (angel homolog 2)
- RARB (retinoic acid receptor beta)
- CA7 (carbonic anhydrase 7)
- FBXL12 (F-box and leucine rich repeat protein 12)
- CCNA1 (cyclin A1)
- COL16A1 (collagen type XVI alpha 1 chain)
- CORO1A (coronin 1A)
- DFFB (DNA fragmentation factor subunit beta)
- APOBEC3G (apolipoprotein B mRNA editing enzyme catalytic subunit 3G)
- RRP8 (ribosomal RNA processing 8)
- KIAA0319L (KIAA0319 like)
- ZNF783 (zinc finger protein 783)
- EPAS1 (endothelial PAS domain protein 1)
- APRT (adenine phosphoribosyltransferase)
- ADAM23 (ADAM metallopeptidase domain 23)
- DCUN1D4 (defective in cullin neddylation 1 domain containing 4)
- GRIN2C (glutamate ionotropic receptor NMDA type subunit 2C)
- BLCAP (BLCAP apoptosis inducing factor)
- AVEN (apoptosis and caspase activation inhibitor)
- PIGB (phosphatidylinositol glycan anchor biosynthesis class B)
- HGFAC (HGF activator)
- COLGALT2 (collagen beta(1-O)galactosyltransferase 2)
- ZNHIT2 (zinc finger HIT-type containing 2)
- GRID2 (glutamate ionotropic receptor delta type subunit 2)
- PNLIPRP2 (pancreatic lipase related protein 2 (gene/pseudogene))
- ARHGAP28 (Rho GTPase activating protein 28)
- ZNF395 (zinc finger protein 395)
- ASPH (aspartate beta-hydroxylase)
- RALGDS (ral guanine nucleotide dissociation stimulator)
- FAM163A (family with sequence similarity 163 member A)
- ADCY2 (adenylate cyclase 2)
- GRN (granulin precursor)
- PRKACA (protein kinase cAMP-activated catalytic subunit alpha)
- CCDC33 (coiled-coil domain containing 33)
- DIAPH1 (diaphanous related formin 1)
- DNAJC9 (DnaJ heat shock protein family (Hsp40) member C9)
- EPN1 (epsin 1)
- AMACR (alpha-methylacyl-CoA racemase)
- RBM15B (RNA binding motif protein 15B)
- CHKA (choline kinase alpha)
- CASP2 (caspase 2)
- CALM1 (calmodulin 1)
